Organism: Homo sapiens
Source: Enrichr library L1000 Kinase and GPCR Perturbations
Set type: genes differentially expressed after knockdown, knockout, mutation or overexpression of the named gene
Resource: https://clue.io/

Up-regulated or higher (300):
ABI1 ACKR5 ACVRL1 ADAM22 ADRA1D AGO4 AGRP ALOX5AP APOBR APOOL ARHGAP26 ARSF ASB8 ASIC2 ASIC3 ASMTL-AS1 ATAD5 ATG5 ATP13A3 ATP4A AZGP1P1 B4GALNT1 BCL3 BICRA BRCC3
BRWD1 BTBD18 BTG4 C3AR1 C8ORF60 CA5A CACNA1E CAPN5 CBX8 CC2D2B CCDC134 CCNP CD200 CD209 CD226 CD84 CDH7 CDK20 CDK3 CDKL3 CETP CFHR2 CHKA CHST10 CIITA
CLDN6 CLDN8 CNPY3 COMP CORT CREG1 CRHR1 CYP2C18 DCAF4 DDN DDO DEFB126 DGCR6L DIS3 DNAJB14 DPY19L1 DPYS DTWD1 DUSP26 ELP6 EPB41L4A EPS8 ERBIN ETV2 FAM8A1
FANCA FAT2 FETUB FFAR3 FKTN FOXJ3 FOXO4 FPR3 FSCN2 FUT5 FZD10 GAS8-AS1 GIP GLI2 GMEB1 GNA14 GNG10 GPR137 GPR31 GPX5 GRM2 GRM6 GTF3C5 GUCY1A2 GUCY2D
H2AC4 HCCS HCFC1 HCG9 HECA HECW1 HHEX HIVEP3 HMGB3 HMGN5 HNMT HOXA6 HOXD9 HPGDS HS6ST1 HSPB1 IGF2R IGFBP3 IGSF9B IL12RB1 IL18RAP IL25 INHA INSL6 ITGAX
JAK3 JTB KCNE2 KCNJ4 KCTD3 KIAA0319 KIAA0753 KIAA1654 KIR2DL4 KISS1 KLHL35 LDLR LENEP LILRP2 LINC01711 LLPH LPAR1 LRRC3 LSR LTF LYPLA2P1 LYZL6 ME1 MECP2 MED20
MED31 MFSD6 MGAT3 MILR1 MLLT1 MPST MS4A4A MSI1 MUC6 NAA80 NCR2 NDP NDUFA1 NEDD4L NENF NEUROG3 NFIX NGFR NGLY1 NKRF NLGN4X NNMT NOVA1 NPFF NPIPB3
NTNG1 NUP107 NUP42 NUP54 OGFR ONECUT1 OPRD1 OR10H3 OR10J1 OR11A1 OR1E1 OR2B6 OR2C1 OSGIN1 OVGP1 P2RX2 P2RX3 PAPOLA PCBP3 PCDHGA1 PCDHGA8 PDIA2 PDX1 PDXDC1 PER2
PGAP1 PHACTR1 PHIP PICK1 PLA2G3 PLEKHF1 PLEKHG3 PLN POLH POMT2 PPP2R2B PRICKLE3 PRKD2 PRMT2IP PRPH2 PSG11 PSMB9 PTGIR PVT1 RAB3GAP2 RAB6B RAB7A RAD21 RALYL RAPGEF2
REST RFX1 RGN RHEB RNF113A RNF114 RPL13P5 RPRM RPS14 RPS16 RRAGB RWDD1 RYR2 SACK1E SARDH SCIN SCN2B SEC31B SEZ6L SHH SIRT1 SLC25A22 SLC26A1 SLC39A1 SLC39A9
SLC4A3 SLC6A5 SLC7A4 SLCO2A1 SLCO4C1 SNHG3 SOCS7 SOX3 SP100 SPACA9 SPAG11B SRSF11 SSPN SSTR3 ST3GAL1 SYF2 TACR2 TAS2R3 TBX4 TCP11L1 TEFM TEX13A TFE3 TFIP11 TGFBRAP1
TLE6 TMSB4Y TNFRSF13B TP53I11 TPM1 TPM4 TREM2 TSHZ2 TTC23 TUBBP5 TXNL4B UBE2L6 UBQLN4 USP29 VENTX VPS37A YY1 ZNF112 ZNF165 ZNF281 ZNF345 ZNF446 ZNF7 ZNF787 ZNF85

Down-regulated or lower (300):
ABCD3, ABCF2, ACO1, ACSL6, ACTG1, ACTR1A, ADAM5, ADGRE3, ADGRV1, AGK, AKAP4, ALS2CL, AP2M1, APOBEC3F, ARHGAP45, ARPC4, ASPSCR1, ATAD3A, ATP13A2, ATP6V0A2, ATP6V1D, ATP8B3, ATRN, B4GALT1, BCAS2,
BMPR2, BNC1, BORCS6, BRF1, C1QBP, C2CD5, C6orf47, CA5B, CAT, CBY1, CD34, CDC23, CDC27, CDH15, CDK10, CENPS, CEP63, CFLAR, CHAF1B, CHD3, CHD7, CHMP2B, CHRNA5, CKAP4, CLBA1,
CLCC1, CLCN7, CLTA, CNGB3, CNTNAP1, COL3A1, COL4A2, COL4A4, COQ4, CPS1-IT1, CREB1, CROCCP3, CRYBA4, CRYGC, CUBN, DCLRE1C, DDI2, DDX41, DDX43, DDX56, DECR2, DHTKD1, DKK1, DLEU2, DLL3,
DNAJB12, DNAJC11, DNAJC4, DRD4, DRG2, DUSP3, E2F5, EFNA4, EIF4A1, ELAC1, ELK4, ENTPD2, EPS8L2, ERC2-IT1, EXOG, EYA3, FAAP100, FAF2, FAM124B, FASTK, FBXL2, FUT8, GDF15, GGCX, GNAS,
GPN3, GPR19, GPR32, GPRC5B, GPS1, GPX7, H3-4, HDAC6, HIPK3, HMHB1, HSPA8, HSPB6, HTR3B, IDH1, IFNA10, IFT56, IL5, ILK, IPO4, IPO8, JMJD7, KCNG1, KCNJ6, KCTD9, KDM4D,
KIF1C, KIF24, KIN, KLHL9, KRT3, LAMC1, LANCL1, LILRA3, LIMK1, LINC00328, LOC145678, LOC399491, LOC646934, LRIG1, LRRN3, MAB21L2, MACROD1, MAGEC1, MANBA, MAP2K6, MAP4K2, MAP4K4, MAPK11, MATN4, MEG3,
MEGF8, MFN1, MINK1, MLST8, MRPS7, MTCL1, NADSYN1, NAP1L4, NCBP2, NCBP3, NDEL1, NDUFA13, NKX6-1, NPPB, NRF1, NT5DC3, NUP210, OGFOD2, OGG1, OR7E156P, ORC5, OXSM, PCDHB13, PCNA, PDC,
PDE5A, PGR, PIGO, PLIN1, PPIA, PPIC, PPP3CB, PRDM16, PRDX6, PRELID3A, PRKAR2A, PRORP, PRPF18, PRPF39, PSMB6, PSME3IP1, PTPN18, PTPN21, PTPRG, PVR, PYCR1, QARS, RAB23, RAD54L2, RASA3,
RASSF8, RBBP9, RBMS2, RCC1, RCN3, RFX3, RNF141, RPL32, RPL6, RPL7A, RPS18, RPS2, RPS24, RPS3, RRAGA, S100A6, SAMD14, SCAPER, SCN11A, SDR39U1, SEMA4F, SEMA6B, SEPTIN8, SETD4, SIAH2,
SIRT5, SLC16A4, SLC18A1, SLC19A1, SLC22A6, SLC22A8, SLC24A1, SLC25A14, SLC38A12, SMARCAL1, SMYD5, SPAM1, SPHK2, SPRING1, SRPX2, STK3, STRADA, STUB1, STX2, SYNGR3, TAOK1, TBC1D15, TBC1D5, TBCD, TEX261,
TGFBR1, TGM3, THBS1, THEM6, THOC1, TIMM44, TLCD3A, TMCO6, TMEM176A, TMEM230, TNFRSF21, TNKS, TOR3A, TPT1, TRAPPC14, TRDMT1, TRIM3, TRPM3, TSLIG3A, TUSC2, TUT1, UCP1, ULK2, UNC119, USH1C,
USH2A, USP21, USP24, VARS1, VAT1, VPS26C, VPS41, VPS4A, VPS52, VPS9D1, WASHC4, WDFY3, WDR45B, WDR77, XBP1, YIF1B, ZC3H13, ZIC4, ZMYM4, ZNF175, ZNF506, ZNF688, ZNF749, ZNF783, ZNHIT1

Gene set: KSR2 knockdown 96h HEPG2
